Gene list: MCF7 ALVESPIMYCIN 1ΜM 24H
Species: Homo sapiens
Database: Enrichr library Sciplex Drug Perturbation Signatures 2025
Set type: genes differentially expressed after treatment with a drug or compound
Resource: https://jaspar.elixir.no/

Up-regulated or higher (499):
ARHGEF3, SLC43A2, ARHGAP18, ATP1B1, COX19, LARP4B, PLEKHB2, KIAA1958, LRRFIP1, PPM1K, ATOSA, CHD8, DDI2, UTRN, STK38, BCAS3, PIP5K1A, NFAT5, ITPR2, RPS8, SYNJ2BP, MBOAT7, FOXA1, UBR5, VTI1B,
MTREX, TMPRSS4, PLEKHA5, ATP8A1, CLASP2, N4BP2L2, ADGRG6, ANK3, TOP2B, CSDE1, HEATR5A, GGA2, EIF2AK3, CLPTM1, SOS2, OSBPL2, HCFC1, STRN3, EPHB4, SUPT6H, HECTD1, COPB1, PKP4, NHSL2, SGCG,
ESYT2, RAB10, IRS1, PTPN14, FGFR2, NUCKS1, SEC31A, ATP13A3, TOM1L1, CCNG2, LRSAM1, SIN3A, FBXW4, HSP90AB1, PHYKPL, WAC, ZKSCAN1, METTL16, MAVS, INIP, WDR44, PTPRF, TOB1, SLC5A3, TMEM106B,
CCDC47, YIPF4, MYCBP2, FOXN3, FXR1, PHTF2, TMEM263, CHD3, HIPK2, DPYD, PAWR, ERBB3, TP53, ECPAS, UQCRH, TMBIM6, RPL30, ADNP, DNAJA1, AUTS2, COPA, TSPAN14, RPS13, DIAPH2, THOC7,
PHF3, CLU, PDE3B, TUG1, XRN1, PREPL, RPS18, MUSK, ANKRD50, FAM107B, HECTD4, RPL7A, LRMDA, TP53INP1, EIF4B, SMARCD2, MBTD1, IDI1, SIAH2, RNF149, NAALADL2, DHCR24, KPNA4, PJA2, ZMYND8,
LIMA1, CERS6, CSNK2A2, HDLBP, PDPR, RBM47, GREB1L, REPS1, SVIL, PPP1R12B, DNAAF9, SLC39A6, NPEPPS, PAN3, CCT3, CD59, COL4A5, SEL1L, ZNF644, ATP6V1G1, HSPA8, HSPA1A, QPRT, ABHD3, RPLP1,
EEIG2, YPEL3, DCAF5, KPNA2, CUL4B, APPBP2, CDYL2, MAU2, SYNPO2, ELF2, SLC7A2, LRBA, TXNRD1, HSP90AA1, OGA, SCD, APOLD1, ERC2, DIPK2A, H3-3B, PPP1R2, TMF1, KDM5B, SULT2B1, PREX1,
RPS17, UBE2H, RPL35A, STIP1, GFPT1, PCDH7, STARD13, INTS2, PSMD12, TTC1, EPHA6, ACACB, PTPRK, PANK3, RPS5, RPL13A, RGS6, PAPSS2, TTC39A, ROBO1, BCAS1, IBTK, COX6C, GALNT3, SLC17A5,
RPS14, RPL31, CACNB2, CCT4, SFTPA2, GAPDH, CALU, LTBP1, PERP, EFCAB14, TAX1BP1, MAPK10, TOP2A, ARIH1, MED13, ATG9A, NCKAP5, ARL6IP1, MED13L, GALNT6, MYO1E, AHNAK, ARRB1, CCSER2, TRIP12,
HSPD1, ENSA, AKAP10, RPL15, PSD3, CD55, SNX13, UBC, GTF3C1, UBE2Z, PDE4D, CGN, RPS2, PTPN13, FAT1, DCDC2, RANBP9, NOTCH3, KREMEN1, HSP90B1, ADAMTS19, CDC50A, PTBP3, TLK2, RPS23,
GTF3C4, RNF103-CHMP3, HSPH1, GNS, ATP2A3, FGF13, CALR, AKAP9, MAP3K3, SOS1, NEDD4L, LARP4, MMP16, GOLPH3L, HIPK1, CREBRF, FLNA, PHLDA3, KAT6A, RPL29, CHD6, MYO5C, GOLGB1, BFAR, GAPVD1,
DHRS2, SELENBP1, RPS9, NBEA, ANKRD12, RNF43, ZDHHC20, RPLP0, SEZ6L2, AFTPH, SLC12A2, SEC16A, PRRC2C, HS6ST1, GNAS, TPT1, ROCK2, UBN2, UST, TPBG, NCAM2, FOXJ3, MAP2K5, DCAF7, GAN,
PRR11, PSMD6, RAPH1, CAB39, CAPN9, FDFT1, LNPEP, ROCK1, LIPH, SRGAP1, DHDDS, DSPP, EDRF1, RCAN2, PRPF3, CTNND2, CPNE3, MXD4, TRIP11, CAP1, USP34, ABCC5, MDM2, ATRX, CCNI,
RNF114, PNISR, PAFAH1B2, ITPRID2, KLHL28, SLC38A1, CHURC1, YY1, MTA3, ALKBH5, STAG2, GAB2, DDR1, TXNIP, TNFSF10, BCAS4, ANXA6, MYO5A, LRRC58, ABI2, TOR1AIP2, HNRNPUL1, TRIM56, PAPOLA, NBAS,
FZD6, HUWE1, LMBR1, RBL2, SPINT1, NR3C1, THEM4, FHIT, SDC4, CRYBG1, SLC26A2, ATF7IP2, HMGB1, C1QTNF6, CSNK1G1, ARHGAP21, BRWD1, EEF1A2, TC2N, ALDH1A2, FOSL2, BASP1, TXN2, PCYOX1, MPP7,
SSH1, SCAMP2, RNF115, EVI5, TENM3, ASPM, AAK1, FRMD3, SCAF8, NRG3, DNAJC6, RPS11, GLCCI1, FGD3, UBA52, SIPA1L1, HSPA9, PRKG1, PDCD4, PTP4A1, CERS4, NPAS3, DDB2, SGPP1, ERC1,
PPM1D, COG5, OSBPL8, KIF5B, RPL11, HNRNPA0, MTDH, ERMP1, PLXNB2, MALRD1, ENPP1, DHX40, TFPI, CTNNA3, WIPF1, BPTF, NR2C2, GLG1, HP1BP3, TFDP2, TUBD1, SBNO1, USP15, SON, RPL28,
RPS29, RPL37A, CCDC186, TM7SF3, SPOPL, FGFR1OP2, BCL2, CAMK2G, NINJ1, TMED2, RABGAP1, KIAA1217, SGMS1, GOLGA2, WASF2, SEC24A, ALCAM, CDH18, EEF2, CCDC91, USP8, SESN3, STX16, RPS12, ATP6AP1,
PPP2R3A, ATXN7L3B, ATP8B2, LYPD6B, PRKAR1A, TGOLN2, ADI1, CD99L2, MDGA2, SERBP1, SQLE, BRD8, YME1L1, KPNA6, TTC3, RPL10A, GRN, MRTFB, PARD3B, LMNA, HMGCS1, TENT2, SNTB2, NCKAP1, AQR,
FUT9, CCNG1, LPGAT1, PIK3C2A, LRRC41, SYDE2, SH3BP5, SLC35E1, EPB41L5, SOX2, ERBIN, R3HDM1, WWC3, ABL2, MBD5, MBTPS1, MDK, CENPF, NUCB2, CPLANE1, ATP2B1, BAZ2B, DCAF11, SERINC3

Down-regulated or lower (499):
FANCA, PLCB1, JMJD1C, SYTL4, TET2, ACTN4, ZCCHC7, SEMA3C, IFI6, MLPH, CELSR1, SULF2, IDE, PLOD2, SLC25A24, DGKH, SAMD12, RORA, FOXK2, FANCI, GSPT1, LMNB1, NEBL, UBN1, SAPCD2,
GSE1, SATB2, GATAD2B, KRT19, CSNK1A1, ZMYM2, MYO10, BMP7, SACK1B, GPRC5A, GRB2, TRAPPC9, PARD6B, MICAL3, PIK3R1, EVL, CAPZB, ADCY1, CMIP, SLC1A5, SCUBE2, IGF1R, MYB, RAB31, SKA2,
GFRA1, TCF20, NRIP1, CPSF6, NSMCE2, FNDC3B, CDC42BPB, HECW2, CLDN3, TRPM7, IMMP2L, AGR2, ULK1, TCF7L2, FRYL, AK1, FBXL17, PPM1L, SKIL, VKORC1, PSMA7, GREB1, DOCK1, SH3RF1, GFOD1,
RANBP17, SCAI, MREG, MKI67, KRT80, NCS1, HIP1, PLXDC2, MED12L, SLTM, DENND4C, PA2G4, PMEPA1, CASZ1, RC3H1, SUPT16H, RMND5B, CDV3, ESR1, RMND1, SLMAP, SHISA5, MARCHF5, POLA2, ZFP36L2,
PRKCH, SHANK2, SMG6, PBX1, TMEM164, XRCC5, LAPTM4B, PITPNC1, ETF1, NALF1, MUC16, CAMKMT, CBR4, H1-10, DLG1, HM13, COBLL1, TPD52L1, TBL1XR1, NHSL1, TMTC2, DICER1, ATP9A, PKM, CLDN7,
EPN2, HPCAL1, EPHA4, ABHD11, CCDC88C, PTMA, PLEKHA7, HSPB1, ZSWIM6, LRIG1, RCOR1, CTNNA1, BCAS2, MYBL2, TRPS1, GSK3B, PRKCSH, CREB1, CACNG4, PRKCE, IGFBP4, HIVEP3, ZRANB3, TANC2, INPP4B,
POLR2A, MYH14, RACK1, CPT1A, ZNRF1, EXT1, DLC1, CAMSAP2, GNA12, FAM168A, NAV1, SEMA4B, DHX9, SPRED2, ECE1, MGMT, CNKSR3, MRTFA, MBNL1, TMCC1, SMAD3, ATAD2, ELP2, VTI1A, TBC1D9,
FREM2, NTN1, SLX4IP, MAP3K14, CHLSN, AGO2, ATP2A2, AKT1, PEAK1, USP32, MARK2, FAU, WWC1, DTNA, DNAJC22, PTRH2, RCC2, TFF1, VMP1, NRCAM, SUCO, GMPS, AUH, GNA14, H2AJ,
ASH1L, RAD9A, EMP2, GTF2I, RSU1, SFXN2, TGFB2, ZNF217, NOS1AP, RANBP10, KRT18, ACBD6, CYRIB, SLC7A1, HS3ST3A1, AGR3, AMZ1, SMARCC1, XBP1, TRIM37, RDH11, PUS7, HLCS, COP1, BIRC6,
PRIM2, ERO1A, CDYL, MAP7, TRAP1, FANCC, S100A10, NUP205, DAAM1, PPP2R5E, APRT, IGFBP5, TULP3, BAZ1A, PSPC1, IQCE, RTN4, ZNRF3, DYRK1A, MAP4K3, TBC1D5, MZT2B, PBX3, ZMYND11, RHPN2,
AKAP1, UGGT2, NPTN, COX4I1, DPH6, FLNB, LDLRAD4, TET3, CLIC4, ZFHX3, SRSF4, AHCYL2, POC1B, WDHD1, NFATC2, CADPS2, SHISA9, NCAPG2, NR2F2, MAP3K5, FOXK1, CENPP, SIDT1, HDAC4, ABCB9,
H2AZ1, TSEN2, AFAP1, RNF24, PDE7A, LCORL, TNRC18, MAP3K1, GABPB2, MCU, KIF21A, SERINC5, CLSTN2, GNAQ, GATA3, APBB2, THSD4, PCSK6, PACS1, TOP1, SYTL2, PFN1, TULP4, MCM4, SASH1,
NOP58, EEIG1, CHCHD3, CFAP44, R3HDM2, THBS1, ELOVL6, SPTSSB, BRIP1, CYBA, NOLC1, SPATS2L, RABL6, POLA1, TIAM1, ADIPOR2, EFNA5, NECTIN2, MIDEAS, TPI1, MACF1, LYPLA1, ATP1A4, TMED8, FERMT2,
BARD1, DNMBP, PARD3, FZR1, VCL, FAF1, SIPA1L3, MAP3K4, MSI2, STIL, SLC39A11, CD63, CLDN4, PARN, RAB6A, ANAPC5, WWP1, BRAF, CMSS1, NHS, VPS72, SCFD2, ANO10, KRT8, EXOC6B,
ST8SIA6, TMEM120B, TRAF3, ATXN2, CCND1, PCLO, SYNE2, MELK, EZH2, ULK4, RPLP2, ATXN7L1, TBL1X, DIAPH1, STRBP, ZNF367, SLC24A3, ARSG, SND1, CTPS2, EPCAM, LUC7L, CHD9, ADISSP, ZZEF1,
CPA6, NCOR2, STK24, ABR, MAST4, PRKDC, SLCO3A1, MANBA, ATG7, HNRNPAB, TMEM150C, LRP1B, B4GALT1, JPT1, COL18A1, CXXC5, ZFAND3, PPM1G, JARID2, SLC25A25, GTF2F2, EIF4G3, CYP1B1, DDX56, RNF213,
GLI3, EMCN, ZNF609, KAT6B, TMEM64, MEF2A, CCSER1, PAXIP1, TBC1D16, CELSR2, NT5C2, BMPR2, WDPCP, COMMD10, CUX1, PRKAR1B, PIEZO1, ITGA2, CASK, EEF1D, ELOF1, ATP8A2, N4BP3, NR6A1, HS6ST3,
TUBB, NCOA3, UGDH, SRPK2, BRCA1, CNNM2, YWHAE, SSR4, RAD51B, IFI27, KIAA0586, TMPO, ATAD2B, MGAT5, RHOC, NUP210, SEPTIN9, MSH2, CEMIP2, DNPEP, HNRNPF, PPP4R3A, FXYD3, SLC4A7, DENND1A,
TPM4, MICU1, HIF1A, SRPK1, LY6E, MRPS25, BMPR1A, SIL1, HNRNPD, TMEM178B, REV3L, FKBP5, TMEM132A, KIAA1671, CA12, METTL2A, LOC112694756, TSC22D1, PTPRE, AGAP1, MECOM, OSBPL10, CUEDC1, PKN1, TOM1L2,
USP48, PDXK, GRHL2, ENO1, PPM1E, SMYD3, SPIDR, TYW1B, VAV2, RSL1D1, THADA, HACD2, UBE2D2, SLC9A7, TIMELESS, GPC6, CD151, SYPL1, EMC3, NCOA2, RERE, ADCY9, PITPNA, MYBL1
